Organism: Homo sapiens
Source: Enrichr library Sciplex Drug Perturbation Signatures 2025
Set type: genes differentially expressed after treatment with a drug or compound
Resource: https://jaspar.elixir.no/

Up-regulated or higher (500):
ABCC1, ABCD3, ABTB2, ABTB3, ACACA, ACTN4, ADAM17, ADIPOR2, ADNP, AFAP1, AHCY, AHNAK2, AK1, AKAP10, AKR1B1, AKR1B10, AKR1C1, AKR1C2, ALDH3A1, ALDH3B1, ALMS1, ANKLE2, ANKRD11, ANKRD28, ANKS1B,
ANXA1, ARF3, ARHGAP18, ARHGEF3, ARL4C, ARPC4-TTLL3, ASAH1, ASH1L, ASPH, ASPM, ATAD5, ATP1B1, ATP2B1, ATP6AP2, ATP6V1D, ATP9A, ATRX, AUP1, BAZ1A, BBS9, BBX, BCAP31, BLTP2, BMAL2, C2CD3,
CALR, CAMSAP2, CANX, CAV2, CBX5, CCDC137, CCDC88A, CCNT1, CCT4, CCT6A, CD2AP, CD44, CD46, CD63, CDC42BPA, CDC42BPB, CEACAM6, CELF1, CELSR1, CEMIP2, CENPB, CENPP, CEP89, CHD4, CIP2A,
CKAP4, CLPX, CLTA, CLU, CNNM1, COPB1, COPE, COX15, COX5B, CPEB4, CPT1A, CST3, CTNNA1, CTSB, CTSD, CTSL, CXXC1, CYB5B, CYBA, CYP1B1, CYRIB, DCBLD2, DDHD1, DDX5, DDX6,
DEGS1, DHCR7, DHX15, DHX32, DHX57, DIAPH1, DLG1, DLGAP5, DMXL2, DNA2, DNAJC13, DNAJC21, DNAJC5, DNAJC7, DNASE2, DNM1, DNM1L, DSG2, DST, DTNB, EDF1, EDN1, EEA1, EEF2, EIF3A,
EMP3, ENO1, ENOX2, EP400, EPB41L1, EPS15, ERC2, ERCC3, ERCC6L2, EREG, ERO1A, ESF1, EXOC4, EYA4, F11R, FADS2, FAM168B, FAM234A, FDFT1, FDPS, FLNB, FNBP4, FRMD5, FRYL, FTH1,
FTL, FTSJ3, FXYD5, GAPDH, GCLC, GCLM, GCNT2, GLI2, GLYR1, GNA12, GNPDA1, GOLGA2, GPATCH4, GPC1, GPHRA, GSPT1, GSR, GTF3C5, H3-3B, HACD2, HEATR1, HECTD1, HECW1, HERPUD2, HIF1A,
HINT1, HJURP, HNRNPLL, HP1BP3, HSDL2, HSP90AA1, HSP90B1, HSPA4, HSPA5, HSPBP1, HSPD1, HSPH1, HUWE1, IGF2BP3, ILF3, IMMP2L, IRAK1, ITGA6, ITGB5, ITM2B, ITPR2, KANSL1, KCNN4, KHSRP, KIAA0930,
KIAA1191, KIF14, KIF20B, KIF2A, KIF5B, KIFC3, KLHL8, KPNA1, KPNA2, KPNA4, KPNB1, KRT18, KRT19, KRT7, KRT8, KRT81, KTN1, LAMP2, LARP1, LDHB, LGALS3BP, LIMK1, LMO7, LOC112694756, LRRFIP1,
LYRM4, MACF1, MACROH2A1, MAML2, MAP1B, MAP2K5, MAP3K13, MAP4K4, MAP7, MARCHF6, MARK3, MAVS, MBD4, MCM4, MED14, MEGF9, MFHAS1, MFSD11, MFSD12, MFSD6, MGA, MGST1, MKI67, MLEC, MLLT3,
MRPL13, MRPL16, MTA3, MTCH2, MUSK, MYO1E, N4BP1, NAP1L1, NAT8, NCLN, NDUFB6, NEDD4, NEDD8, NFAT5, NIPA1, NIPBL, NOLC1, NOP14, NQO1, NR3C1, NRCAM, NRG2, NRP1, NT5C2, NUDCD1,
NUDT5, OGDH, OGFOD1, OPA3, OSBP, OXR1, P3H2, PA2G4, PAAF1, PABPC1, PARPBP, PBRM1, PBX1, PBX3, PCDH9, PCDHB16, PCM1, PCYOX1, PDIA6, PDLIM5, PDSS2, PDZD8, PECR, PEPD, PEX26,
PFDN5, PHACTR2, PHF12, PHF20, PHF3, PHTF2, PIGO, PKM, PLCH1, PLOD2, PMS2, POLR2E, PPDPF, PPIP5K2, PPM1H, PPP1CA, PPP1R12B, PPP3CA, PRAG1, PRELID2, PRG2, PRKAR2A, PRR11, PRRC2B, PRXL2A,
PSMD1, PSMD11, PTDSS2, PTMS, PXMP2, QRSL1, QSOX2, RAB10, RAB33B, RABL6, RAD54B, RAP1GAP2, RBMS1, RBPJ, RC3H1, RCOR3, REEP3, RMND5A, RNF130, RNF213, RNF24, RNFT2, ROCK1, ROCK2, RPL12,
RPL23A, RPL27, RPL27A, RPL37A, RPL38, RPL4, RPL8, RPLP2, RPS18, RPS19, RPS2, RPS4Y1, RPS5, RPS7, RPS8, RRBP1, RRP36, RSF1, RSRC2, RSU1, RTN3, RTN4, S100A6, SART1, SCAF11,
SCD, SEC62, SEPTIN9, SERBP1, SETX, SFTPA2, SH2D4A, SH3PXD2A, SH3RF1, SIAE, SIPA1L1, SKP1, SLC25A16, SLC2A1, SLC2A6, SLC35E3, SLC38A1, SLC38A6, SLC3A2, SLC52A2, SLC7A11, SLCO3A1, SLF2, SMC3, SMG6,
SMIM14, SMIM44, SMYD3, SMYD4, SNRK, SNX13, SOX9, SPAG9, SPPL3, SPTAN1, SPTBN1, SQSTM1, SRGAP2, SRPK1, SRRM1, SRSF3, SSR1, SSR4, SSRP1, ST3GAL2, STAG2, STK39, STRN, STT3B, STXBP4,
SUMO2, SVIL, TAF3, TAOK1, TASOR2, TBC1D5, TBL1X, TBL1XR1, TCAIM, TGOLN2, TIPRL, TLE5, TM4SF20, TMCC1, TMCO4, TMEM156, TNPO3, TOMM20, TOP6BL, TP53, TP53BP2, TP53I3, TPI1, TPM1, TPM2,
TPR, TPX2, TRERF1, TRIM28, TSKU, TUBA1B, TUBA1C, TUBGCP5, TUT7, TXN2, TXNRD1, UBB, UBC, UBE2D3, UBE2E1, UBE2H, UBE2L3, UBE2N, UBN1, UBN2, UBTF, UIMC1, USP14, USP32, VEGFB,
VIM, VKORC1L1, VPS13C, VPS35, VPS37A, VPS41, VPS53, WAPL, WASF2, WDR33, WDR41, WDR73, XRCC5, YWHAB, ZC3H3, ZDHHC9, ZEB1, ZFHX3, ZMYND8, ZNF280C, ZNF281, ZNF367, ZNF532, ZNF592, ZNF638

Down-regulated or lower (500):
AAGAB, AAK1, AATF, ABCC2, ABCC3, ABCC4, ABI2, ABLIM1, ABR, ACOX1, ACYP2, AFF1, AGAP1, AGFG1, AGO3, AHNAK, AKAP13, AKT3, ALDH1A1, ALDH2, ALDH7A1, ALG8, ANAPC5, ANKIB1, ANKRD17,
ANKRD44, ANTXR1, ANXA2, ANXA4, AP1S3, APBB2, APP, APTX, AQR, AREG, ARHGAP1, ARHGAP24, ARHGAP26, ARHGEF28, ARID2, ARIH1, ASCC3, ASTN2, ASXL1, ATP1B3, ATP5MC2, ATXN1, ATXN3, AVEN, AVL9,
B4GALT4, BABAM2, BAIAP2L1, BCAS2, BCL2L1, BDP1, BIRC6, BMPR1A, BMPR2, BRD10, BRD4, C5, CA12, CACNA1D, CACNA2D1, CALD1, CALM2, CAMK2D, CAMKMT, CAMSAP1, CAPNS1, CASC3, CBL, CCDC12, CCDC125,
CCDC146, CCND3, CD109, CD151, CD99L2, CDK6, CDKAL1, CDS2, CEACAM1, CEP112, CFLAR, CHD1, CLASP2, CLIC4, CLIP2, CLYBL, CMIP, CNKSR3, CNTN1, CNTNAP3B, CORO2A, CP, CPNE1, CRADD, CREB3L2,
CSGALNACT1, CSNK1A1, CSTPP1, CTBP2, CUEDC1, CUX1, DAPK1, DCAF6, DDX17, DDX46, DENND1A, DENND4A, DGKH, DHDDS, DMPK, DNAJC22, DNM2, DOCK1, DOCK4, DOCK9, DOP1B, DPH6, EFNA5, EFTUD2, EIF2A,
EIF3B, EIF4G3, ELMO1, EML4, EPB41L5, EPC1, ERBIN, ERC1, ERP29, ERRFI1, ESYT2, ETS2, EVA1C, EXT1, EZR, FAM107B, FAM120B, FAM135A, FAM193B, FARP2, FBH1, FBXO17, FCHSD2, FGA, FILIP1,
FKBP10, FNBP1, FNDC3A, FOXK1, FOXP1, FRMD3, FUS, GABRB3, GBE1, GEN1, GIGYF2, GLG1, GMDS, GNE, GPC6, GPCPD1, GPHN, GPRC5A, GPRIN3, GRAMD1B, GRID1, GRIPAP1, GRN, GTF2IRD2B, GTPBP4,
HBP1, HDAC4, HDAC8, HGD, HIBADH, HIPK3, HLTF, HNRNPA2B1, HNRNPC, HOMER2, HOOK3, HSF1, HSPA9, HSPG2, ICE2, IDE, IFT88, IGF1R, IGF2BP2, IGFBP4, IMMT, INO80, INPP4B, IQCB1, IREB2,
ITFG1, KANSL3, KAT6B, KCNT2, KDM6A, KIAA1958, KIF13A, KIF3B, KLHL20, KPNA6, KYNU, LAMA5, LATS1, LDLR, LHFPL2, LIMCH1, LIMD1, LNX1, LPAR1, LPGAT1, LPP, LRBA, LRMDA, LRRFIP2, LTBP1,
LTBP4, LUC7L3, MACROD2, MAML3, MAN2C1, MAP2K4, MAP3K14, MAP3K20, MAPK10, MAPK1IP1L, MCMBP, MDM2, MED13, MED13L, MEF2A, MELK, MGAT5, MIA2, MICAL3, MINDY2, MKLN1, MLPH, MPHOSPH9, MPZL1, MRTFA,
MSH3, MTERF1, MTUS1, MUC5AC, MUC5B, MYH9, MYO18A, MYO6, NBAS, NBEAL1, NCAPD2, NCOA1, NCOA2, NCOA3, NEMF, NFATC2IP, NFIA, NFX1, NHSL1, NKTR, NME7, NOL11, NPAT, NPLOC4, NR4A1,
NRF1, NSD2, NSMCE2, NTN4, NTRK3, NUBPL, NUP214, OPHN1, ORC4, OSBPL9, OSMR, P3H4, PAFAH1B1, PARD3, PARD3B, PCED1B, PDCD11, PDE10A, PDE1C, PDE3A, PDE4D, PDE7A, PDE7B, PDE8A, PDS5A,
PDXDC1, PEAK1, PER2, PHACTR4, PHGDH, PHKB, PHYKPL, PICALM, PIGB, PIKFYVE, PILRA, PIN4, PLCB1, PLEKHH2, PLIN4, PM20D1, POLDIP3, PON2, POTEF, PPARA, PPME1, PPP2R2A, PPP2R3C, PPP3CC, PPP6R2,
PRKAR1A, PRKCA, PRKRIP1, PSD3, PSEN1, PSMA3, PSMD8, PSPH, PTGES2, PTK2, PTP4A1, PTPN4, PTPRF, PTPRK, PUM2, PYGB, R3HDM1, R3HDM2, RABGAP1L, RALGPS2, RANBP17, RAP1B, RASA2, RB1, RBFOX3,
RBM39, RBM47, RBM5, RBM6, RBPMS, RCC1L, RERE, REV1, RHOBTB1, RIC8B, RICTOR, RILPL1, RNASE3, RNF111, RNF19A, ROBO1, RPH3AL, RPL11, RPL18, RPL7A, RPRD2, RPS21, RPS3, RPS9, RRAS2,
RSPRY1, S100PBP, SAMD4A, SAP30BP, SCAPER, SCFD1, SCN9A, SEC31A, SELENOF, SEMA4B, SENP6, SERPINE1, SFXN1, SFXN5, SHANK2, SHLD2, SIK3, SIN3A, SIPA1L3, SKIL, SLC23A1, SLC25A37, SLC38A10, SLC44A1, SLC45A4,
SLX4IP, SMAD2, SMAD3, SMOC1, SMURF2, SND1, SNRNP200, SP3, SPATS2, SPC25, SPG11, SPIDR, SPINT2, SPPL2A, SRBD1, SRFBP1, SRGAP1, SS18L1, SSH2, ST6GAL2, STAMBP, STIM1, STK24, STK38, STRBP,
SUCLG2, SULF2, SUMF1, SUPT5H, SUPT6H, TACC2, TAOK3, TBC1D2B, TBC1D8, TCF12, TCF20, TCF25, THSD4, TM4SF1, TM9SF3, TMED10, TMSB10, TNFRSF10B, TNRC18, TNRC6B, TNS3, TOP2B, TPM4, TRA2B, TRIM33,
TRIO, TRPC4AP, TRRAP, TSG101, TTC17, TTC19, TTC28, TTF1, TUBD1, TUT4, TYK2, UBA52, UBE2D2, UBE2E2, UBE2G1, UBE2K, UBE2Q2, UBE3C, UBE4A, UBR3, UGDH, UGGT1, UPF2, URI1, USO1,
USP34, USP7, VAPA, VCAN, VCL, VEZT, WDR75, WWOX, WWP1, XIAP, XPO1, XPO5, XPO7, XRN2, XRRA1, YARS1, YBX1, YBX3, YIPF4, ZC3H8, ZDHHC17, ZKSCAN1, ZNF148, ZNF652, ZNRF1

Set: A549 SRT1720 HCL 10UM 24H
